LJP008 A549 24H-belinostat-0.12
Homo sapiens, Enrichr library LINCS L1000 Chem Pert

Set type: genes differentially expressed after treatment with a drug or compound
Resource: https://clue.io/

Up-regulated or higher (34):
- ABCG2 (ATP binding cassette subfamily G member 2 (JR blood group))
- ARPP19 (cAMP regulated phosphoprotein 19)
- BNIP3L (BCL2 interacting protein 3 like)
- BTG1 (BTG anti-proliferation factor 1)
- CAV2 (caveolin 2)
- CD36 (CD36 molecule (CD36 blood group))
- CD44 (CD44 molecule (IN blood group))
- CD59 (CD59 molecule (CD59 blood group))
- CHST15 (carbohydrate sulfotransferase 15)
- CLIC3 (CLIC family member 3)
- CTNNAL1 (catenin alpha like 1)
- DPYSL2 (dihydropyrimidinase like 2)
- EGFR (epidermal growth factor receptor)
- EZR (ezrin)
- FLNB (filamin B)
- FN1 (fibronectin 1)
- FOXO4 (forkhead box O4)
- GPC3 (glypican 3)
- GPX3 (glutathione peroxidase 3)
- HK1 (hexokinase 1)
- HOOK2 (hook microtubule tethering protein 2)
- KRT7 (keratin 7)
- KRT8 (keratin 8)
- MAP7 (microtubule associated protein 7)
- NRIP1 (nuclear receptor interacting protein 1)
- PDLIM1 (PDZ and LIM domain 1)
- PPP3CA (protein phosphatase 3 catalytic subunit alpha)
- S100A14 (S100 calcium binding protein A14)
- SERINC3 (serine incorporator 3)
- SST (somatostatin)
- TFPI (tissue factor pathway inhibitor)
- TNFRSF11B (TNF receptor superfamily member 11b)
- VAT1 (vesicle amine transport 1)
- VNN1 (vanin 1)

Down-regulated or lower (22):
ADI1 ADORA2B ALDH5A1 ATF5 CALML4 CHI3L1 ESR1 FOLH1 GALNT7 GNPDA1 H2AC6 H2BC12L MSRA NIBAN1 PBK PUDP RNH1 RXYLT1 SPAG7 TP53 TRIP13 TWIST1
